Organism: Homo sapiens
Source: Enrichr library LINCS L1000 Chem Pert
Set type: genes differentially expressed after treatment with a drug or compound
Resource: https://clue.io/

Up-regulated or higher (87):
- AHCYL2 (adenosylhomocysteinase like 2)
- APOE (apolipoprotein E)
- ARHGAP28 (Rho GTPase activating protein 28)
- ARHGAP33 (Rho GTPase activating protein 33)
- ATOSB (atos homolog B)
- ATP6V0A1 (ATPase H+ transporting V0 subunit a1)
- B4GALT4 (beta-1,4-galactosyltransferase 4)
- BRAP (BRCA1 associated protein)
- C11orf71 (chromosome 11 open reading frame 71)
- CACNA1C (calcium voltage-gated channel subunit alpha1 C)
- CACNA1I (calcium voltage-gated channel subunit alpha1 I)
- CAPN9 (calpain 9)
- CAPZA2 (capping actin protein of muscle Z-line subunit alpha 2)
- CARMIL1 (capping protein regulator and myosin 1 linker 1)
- CCDC59 (coiled-coil domain containing 59)
- CCND3 (cyclin D3)
- CD44 (CD44 molecule (IN blood group))
- CEP68 (centrosomal protein 68)
- CFAP298 (cilia and flagella associated protein 298)
- CLU (clusterin)
- COX7C (cytochrome c oxidase subunit 7C)
- CPA2 (carboxypeptidase A2)
- CTRB2 (chymotrypsinogen B2)
- CYP2A6 (cytochrome P450 family 2 subfamily A member 6)
- DCAF11 (DDB1 and CUL4 associated factor 11)
- DDX28 (DEAD-box helicase 28)
- DDX31 (DEAD-box helicase 31)
- DECR2 (2,4-dienoyl-CoA reductase 2)
- DNAH6 (dynein axonemal heavy chain 6)
- DNPH1 (2'-deoxynucleoside 5'-phosphate N-hydrolase 1)
- DRD1 (dopamine receptor D1)
- EN1 (engrailed homeobox 1)
- ENDOU (endonuclease, poly(U) specific)
- ENSA (endosulfine alpha)
- ERG (ETS transcription factor ERG)
- FAM234B (family with sequence similarity 234 member B)
- FBXL12 (F-box and leucine rich repeat protein 12)
- FN1 (fibronectin 1)
- FOXN1 (forkhead box N1)
- GATD3 (glutamine amidotransferase class 1 domain containing 3)
- GNG5 (G protein subunit gamma 5)
- GTF2E2 (general transcription factor IIE subunit 2)
- HLF (HLF transcription factor, PAR bZIP family member)
- HLTF (helicase like transcription factor)
- HUNK (hormonally up-regulated Neu-associated kinase)
- HUS1 (HUS1 checkpoint clamp component)
- ICE1 (interactor of little elongation complex ELL subunit 1)
- IDH3B (isocitrate dehydrogenase (NAD(+)) 3 non-catalytic subunit beta)
- IL16 (interleukin 16)
- ITCH (itchy E3 ubiquitin protein ligase)
- ITGA6 (integrin subunit alpha 6)
- KCNAB1 (potassium voltage-gated channel subfamily A regulatory beta subunit 1)
- KIF17 (kinesin family member 17)
- KLF3-AS1 (KLF3 antisense RNA 1)
- KLHL20 (kelch like family member 20)
- KNOP1 (lysine rich nucleolar protein 1)
- LAMB4 (laminin subunit beta 4)
- LAMP2 (lysosome associated membrane protein 2)
- LOC644450
- MAP3K3 (mitogen-activated protein kinase kinase kinase 3)
- MIA2 (MIA SH3 domain ER export factor 2)
- MIS18A (MIS18 kinetochore protein A)
- MLNR (motilin receptor)
- NR2E3 (nuclear receptor subfamily 2 group E member 3)
- NR4A2 (nuclear receptor subfamily 4 group A member 2)
- OGT (O-linked N-acetylglucosamine (GlcNAc) transferase)
- OR10J1 (olfactory receptor family 10 subfamily J member 1)
- OSM (oncostatin M)
- PGRMC1 (progesterone receptor membrane component 1)
- PIGF (phosphatidylinositol glycan anchor biosynthesis class F)
- PLPBP (pyridoxal phosphate binding protein)
- PNLIPRP2 (pancreatic lipase related protein 2 (gene/pseudogene))
- PPP2R5D (protein phosphatase 2 regulatory subunit B'delta)
- PRDM4 (PR/SET domain 4)
- PROM1 (prominin 1)
- PTMA (prothymosin alpha)
- PVR (PVR cell adhesion molecule)
- RASGRP2 (RAS guanyl releasing protein 2)
- RENBP (renin binding protein)
- RNF128 (ring finger protein 128)
- SHTN1 (shootin 1)
- SYNRG (synergin gamma)
- TMEM156 (transmembrane protein 156)
- U2AF1 (U2 small nuclear RNA auxiliary factor 1)
- UBAP2L (ubiquitin associated protein 2 like)
- UTP14A (UTP14A small subunit processome component)
- ZNF148 (zinc finger protein 148)

Down-regulated or lower (87):
ALG5 ACAT1 KLHL21 PIK3R4 JMJD6 ARHGAP25 ZMIZ1 EPAS1 CALM1 APP DLG5 UGGT1 ELAVL1 MISP EPHA3 IL4R AKT3 FLRT2 CYP4A11 EVA1B ALDOAP2 HCN4 APOBR BAD COG7
CASP3 CD47 COMMD8 HROB LHX1 APPBP2 ARF1 TCERG1 ADM COQ8A TRIB1 IL1B ARF6 CROCC TSPAN3 HCN2 HGSNAT NR1I2 CCDC28B SSTR3 ZMYM2 ETFB EIF1AX PDE4DIP BAMBI
C10orf88 NUP93 PPIL2 ASAP3 TNFRSF4 LAGE3 CTSE H3C8 FFAR2 SCP2 ALMS1 DMAC2L CMKLR1 EFCAB11 HOXD10 JADE2 ATP6V1D AKR7A3 ADGRG2 GAD1 DDX3X HPRT1 NRAS AKR1C1 ASMT
PCM1 H2BC8 HFE CRY2 ALPK3 SGCB VAPB CHRNG CHIC2 SDHB FAM13A HIVEP2

Set: CPC007 HT29 6H-BRD-K84203638-10.0
